GSE128730 0 V 2 NERATINIB HUMAN
Homo sapiens, Enrichr library RummaGEO DrugPerturbations 2025

Study: GSE128730
Set type: genes differentially expressed after treatment with a drug or compound
Resource: https://rummageo.com/

Up-regulated or higher (1509):
AARS1, ABAT, ABCA1, ABCA10, ABCA12, ABCB6, ABCC10, ABCC3, ABCC9, ABCD4, ABCG1, ABHD14B, ABHD4, ABL1, ABTB1, ACAD10, ACBD4, ACCS, ACD, ACOT8, ACP5, ACSF2, ACSS2, ACVR1, ACVR1B,
ADAM21, ADAM22, ADAMTS13, ADAMTSL5, ADAP2, ADCY7, ADGRA2, ADGRG1, ADHFE1, ADM2, ADSS1, AFAP1L2, AFF3, AGA, AGO4, AGPAT4, AGTPBP1, AHCYL2, AHNAK, AHNAK2, AIFM2, AIFM3, AJM1, AKAP13, AKR1C1,
AKTIP, ALAD, ALDH3A1, ALDH3A2, ALDH3B1, ALDH6A1, ALOX5AP, ALPK1, ALPP, ALS2CL, AMPD3, AMT, ANAPC16, ANK2, ANKLE2, ANKMY1, ANKRA2, ANKRD10, ANKRD24, ANKRD33B, ANKRD42, ANKZF1, ANO6, ANO9, ANXA3,
ANXA4, ANXA8L1, ANXA9, AP3S2, APBB2, APBB3, APLF, APOL1, APOL2, APOL6, ARHGAP21, ARHGAP25, ARHGAP40, ARHGEF17, ARHGEF37, ARK2C, ARMC9, ARMH1, ARPIN-AP3S2, ARRB1, ARRDC3, ARSD, ASAP3, ASB11, ASIC4,
ASNS, ASS1, ATF3, ATF4, ATF7, ATG13, ATOH8, ATOSA, ATOSB, ATP2B4, ATP2C2, ATP6V1E2, ATP9A, ATXN1, ATXN2L, ATXN7L3B, AZIN2, B4GALNT1, B4GALNT2, B4GALT1, BACH2, BAIAP2L2, BAMBI, BBC3, BBOF1,
BBS1, BBS9, BCAS3, BCL2L13, BCL2L2, BCLAF3, BEND6, BEST1, BEX2, BHLHE40, BICRAL, BIN1, BIRC7, BIVM, BLTP1, BLTP3A, BLVRB, BMF, BMP1, BRD10, BRPF3, BSDC1, BTG1, BUD31, C12orf76,
C14orf93, C1D, C1QTNF1, C1QTNF3, C1R, C1RL, C20orf96, C22orf15, C3orf18, C5, C6orf132, C6orf89, CACNB3, CACNG4, CACNG6, CADM1, CALCOCO1, CALCOCO2, CALML3, CAMKK2, CAPN12, CARD9, CARMIL3, CARNS1, CARS1,
CASK, CASP9, CBFA2T2, CBX4, CBX5, CCDC146, CCDC149, CCDC154, CCDC157, CCDC159, CCDC191, CCDC33, CCDC57, CCDC88B, CCDC92, CCNB1IP1, CCNDBP1, CCNL2, CCNY, CCPG1, CCS, CD55, CD7, CD99, CDC42BPA,
CDC42BPB, CDH13, CDH15, CDH17, CDK19, CDK5R2, CDK5RAP3, CDKL5, CDPF1, CDS2, CEACAM19, CEBPG, CELSR1, CEP112, CEP164, CEP63, CERCAM, CERS2, CES2, CFAP251, CFAP73, CGB2, CGB5, CGB7, CGB8,
CHAC1, CHMP4C, CHST15, CIRBP, CITED2, CIZ1, CLBA1, CLDN15, CLHC1, CLIC3, CLIC4, CLIP4, CLSTN1, CLSTN3, CLYBL, CMKLR2, CNKSR1, CNNM4, CNOT12, COL1A1, COL22A1, COL4A4, COL4A5, COLQ, COMT,
COPZ2, CORO6, COX19, COX6B2, COXFA4L2, COXFA4L3, CPAMD8, CPEB2, CPLANE1, CPNE9, CPT1A, CRAT, CREB3L1, CREB3L4, CREBBP, CREBRF, CRMP1, CRTAP, CRTC3, CSF1, CSPG4, CSRP1, CSTA, CSTPP1, CTDSP2,
CTF1, CTSH, CTSK, CTSL, CUL9, CUX1, CXXC5, CYB561A3, CYP1A1, CYP1B1, CYP27A1, CYP2S1, CYP3A5, CYP4F11, CYP4F12, CYP4F3, DACT1, DACT2, DAGLA, DALRD3, DAND5, DAPK1, DAPK2, DCAF11, DCAF5,
DCAKD, DCLK1, DCST2, DCTN2, DCUN1D2, DDB2, DDIT3, DDIT4, DEDD, DENND2B, DENND3, DENND4C, DENND6B, DET1, DGCR2, DGKA, DGLUCY, DHFR2, DHRS12, DHRS3, DHRS7, DIS3L, DISP1, DLG1, DLX3,
DLX4, DMGDH, DMTN, DNAAF11, DNAAF9, DNAI7, DNAJB2, DNAJB9, DNAJC1, DNAJC16, DNAJC4, DNAL4, DNASE1, DNASE2, DNMT3A, DOC2A, DOCK1, DOK7, DOP1B, DORIP1, DPH5, DRAM1, DRAM2, DRC8, DRC9,
DSC3, DSCAM, DSG3, DTX3, DTX3L, DUOX2, DUOXA1, DUOXA2, DUSP16, DUSP22, DUSP3, DYM, DYNLL2, DYSF, EBF4, ECH1, ECI1, ECM2, ECPAS, EEF1A1, EEF2, EEIG1, EFEMP2, EFHC1, EIF1,
EIF2S2, EIF3L, EIF4A2, EIF4EBP1, ELAPOR2, ELF3, EML2, ENKUR, ENO3, EPB41L1, EPB41L4A, EPHX1, EPRS1, EPSTI1, EPX, ERAP1, ERBB3, ERGIC3, ERICH5, ERMAP, ERMP1, ERN1, ERP29, ERV3-1, ETNK2,
ETS2, EVC, EXD2, EXOC4, EZH1, FAAH2, FAM107B, FAM114A1, FAM120AOS, FAM13B, FAM149B1, FAM156B, FAM161B, FAM167A, FAM177A1, FAM219A, FAM219B, FAM220A, FAM228B, FAM246C, FANK1, FBLIM1, FBLN5, FBXL2, FBXL20,
FBXO17, FBXO25, FBXO27, FBXO44, FBXW2, FBXW4, FCGRT, FECH, FGD6, FGF17, FGF21, FHIT, FIBCD1, FILIP1L, FKBP1B, FKBP9, FKTN, FLCN, FLT3LG, FLYWCH1, FNDC4, FOCAD, FOXD4, FOXJ2, FOXN3,
FOXO4, FRAS1, FRS3, FRY, FSTL1, FSTL3, FTH1, FTL, FUT3, FYN, FYRD1, FZR1, GAA, GAB2, GABARAPL1, GADD45B, GAL3ST4, GARIN1A, GARRE1, GARS1, GATA6, GBP2, GCC1, GCLC, GCLM,
GCNA, GDNF, GGT7, GLI1, GLIPR2, GLIS2, GLMP, GLT8D2, GMPR2, GNAO1, GOLGA1, GOLGA2, GOLGA3, GOLGA8B, GOLGA8G, GOLGB1, GOSR1, GOSR2, GPATCH8, GPCPD1, GPR132, GPRASP1, GPRIN2, GPT2, GRAMD2A,
GRB10, GREM1, GRHPR, GRK3, GRN, GSAP, GSDME, GSE1, GSN, GSTK1, GSTM4, GSTZ1, GTPBP2, GULP1, H1-0, H1-2, H2AC6, H4C15, H6PD, HACD4, HCFC1R1, HDAC11, HDAC5, HEATR6, HECTD4,
HECW1, HEG1, HEMK1, HERPUD1, HEXA, HGSNAT, HHAT, HIF1AN, HINT2, HIVEP1, HKDC1, HLCS, HMGCL, HMOX1, HOXA4, HOXA5, HOXB9, HOXD10, HPS1, HPS4, HRK, HS1BP3, HSBP1L1, HSF2BP, HTATIP2,
HTR1D, IAH1, IARS1, ICOSLG, ID2, IDUA, IFI35, IFRD1, IFT140, IFT38, IGBP1, IGF1R, IGF2R, IGFBP3, IGFBP6, IGFLR1, IGFN1, IGSF11, IGSF3, IL11, IL11RA, IL13RA1, IL20RB, IL32, ING4,
INHBE, INPP4A, INPP5J, INPP5K, IP6K2, IQCE, IRF1, IRF5, IRF6, ISL2, ISLR2, ITFG2, ITIH4, IZUMO4, JAK1, JDP2, JHY, JMY, JOSD1, KALRN, KANK4, KANSL1L, KANSL3, KATNIP, KCMF1,
KCNA7, KCNAB2, KCNJ5, KCNT2, KCP, KCTD11, KCTD15, KCTD18, KCTD7, KDM2A, KDM3A, KDM4A, KDM5A, KDM7A, KHNYN, KIAA0232, KIAA0319, KIAA0319L, KIAA0408, KIAA1549, KIAA1614, KIDINS220, KIF13A, KIF21B, KIF27,
KIF3C, KIFC2, KLF12, KLF13, KLF3, KLF4, KLF7, KLF9, KLHDC9, KLHL24, KLHL3, KLHL36, KNDC1, KRCC1, KRT16, KRT17, KRT81, L3HYPDH, LAMP3, LARP6, LARS1, LBX2, LCN2, LEPROT, LETMD1,
LGALS3, LGALS4, LHB, LHFPL3, LHPP, LIMS2, LITAF, LMNB2, LMO4, LOC102724560, LOXL4, LPAR5, LPP, LRATD2, LRCH3, LRP10, LRP1B, LRRC27, LRRC28, LRRC37A3, LRRC51, LRRC75B, LTAP1, LTB4R, LTBP1,
LTBP4, LURAP1L, LYRM9, LYSMD1, LYST, MAB21L4, MAF, MAFG, MAMDC4, MAMSTR, MAN2B1, MAN2B2, MANBA, MAP1B, MAP1LC3B, MAP2K5, MAP3K8, MAPK10, MAPK11, MAPK8IP1, MAPRE2, MAPRE3, MARCHF9, MARF1, MARS1,
MARVELD1, MATN2, MAVS, MBD6, MBNL2, MCM9, MDGA1, MDK, MEAK7, MED13L, MED23, MED29, MEIS3, METAP1D, METAP2, MEX3B, MFSD11, MGAT4A, MGAT4B, MGST3, MIA3, MICAL1, MID2, MIMS2, MINDY1,
MISP3, MKNK2, MKRN1, MMAB, MMP1, MMP11, MMP2, MMP24OS, MMP28, MN1, MNMIP1, MOB3C, MOCOS, MOGAT3, MORN4, MOV10L1, MRAS, MRTFB, MSRB2, MSRB3, MTA3, MTCL3, MTFR1L, MTHFD1L, MTHFD2,
MTHFR, MTMR3, MTSS1, MUC1, MUC20, MUC4, MVP, MX1, MX2, MXD1, MXI1, MXRA5, MYADM, MYCBPAP, MYH14, MYL5, MYL9, MYO15B, MYO1D, MYO5B, MYO9A, MYZAP, N4BP1, NAGK, NARS1,
NATD1, NAV2, NBPF1, NBPF12, NBR1, NCAPG, NCOA1, NCOA2, NCOR1, NCSTN, NDRG1, NEBL, NECTIN4, NEK11, NEO1, NEURL1B, NEURL3, NFE2L1, NFIL3, NFYC, NGRN, NIBAN1, NIPSNAP1, NIT1, NLRP4,
NLRX1, NMNAT2, NMRK1, NNT, NOL4L, NOP53, NPAS1, NPEPPS, NPIPB2, NPM2, NPTXR, NQO1, NREP, NRG4, NRL, NSUN7, NT5C2, NTF4, NTN4, NUB1, NUCB1, NXPH4, OARD1, OBSCN, OGA,
OGT, OLFML2A, OLR1, ONECUT2, OPN3, OPTN, OR1J2, OR2J2, OR5P2, OR8S1, OS9, OSCP1, OSGIN1, OTUD1, OXA1L, P2RY6, P4HA2, P4HTM, PABPC1, PABPC1L, PACS1, PAPLN, PAPPA, PAPPA2, PAQR6,
PARP3, PARP4, PARP6, PARP8, PBXIP1, PCBD2, PCDHB16, PCDHGA1, PCDHGA6, PCDHGB2, PCDHGB6, PCED1A, PCK2, PCLO, PCNX2, PCOLCE, PCTP, PCYOX1, PDGFB, PDK4, PDLIM1, PDPR, PDZK1IP1, PFKFB3, PGAP2,
PGLYRP4, PGPEP1, PHACTR4, PHF11, PHF21A, PHGDH, PHYKPL, PIGV, PIGZ, PIK3C2B, PIK3IP1, PIP4K2B, PKIG, PKP1, PLA2G4C, PLA2R1, PLAAT3, PLAAT4, PLCD1, PLCD3, PLCH2, PLD2, PLD3, PLEKHG1, PLEKHG2,
PLPPR2, PLSCR4, PMEPA1, PMM1, PMS2, PNKD, PNMA1, PNMA8B, POLD4, POU6F1, PPARA, PPARD, PPM1E, PPM1M, PPOX, PPP1R15A, PPP1R21, PPP1R3B, PPP2R2B, PPP2R5B, PRAF2, PRDM1, PRDM4, PRDX5, PRKCG,
PRKG2, PRMT2, PROC, PROS1, PROSER1, PRPF40B, PRRG2, PRRT2, PRSS16, PRSS8, PRX, PRXL2C, PSAT1, PSD4, PSEN1, PSPH, PTCHD3, PTPN14, PTPN18, PTPN21, PTPN9, PTPRH, PTPRJ, PTPRU, PUS10,
PXDC1, PXK, PYCR1, PYGB, PYROXD2, QNG1, QRICH2, R3HDM2, RAB15, RAB17, RAB26, RAB31, RAB36, RAB3GAP1, RAB3IP, RAB5B, RAB6A, RABGAP1, RABL2A, RACK1, RAD51D, RANBP17, RAP1GAP, RAPGEF1, RARB,
RARG, RARRES1, RARRES2, RASA4, RASSF4, RBCK1, RBFOX2, RBM5, RBMS3, RBP1, RBP5, RCAN1, RCOR3, RDH5, RETREG2, RETREG3, RETSAT, RFFL, RFNG, RGL3, RGPD1, RGS10, RGS3, RHBDD1, RHBDF1,
RHBDL2, RIN2, RIOK3, RIPK1, RMDN2, RNASET2, RNF10, RNF103, RNF103-CHMP3, RNF130, RNF14, RNF146, RNF170, RNF175, RNF187, RNF19B, RNF213, RNF215, RNF216, RNF223, RNF224, RNF41, RNPEPL1, ROBO3, ROGDI,
RPL12, RPL13A, RPL15, RPL17-C18orf32, RPL23, RPL26, RPL28, RPL3, RPL30, RPL34, RPL37, RPL4, RPLP0, RPS12, RPS18, RPS6, RPS6KA2, RPS8, RPSA, RRAGB, RRAGC, RRAS, RSPH3, RSRP1, RTN2,
RUNX1, RWDD2B, S1PR1, SAMD11, SAMD12, SAMD9L, SAP30L, SARS1, SATB2, SCARB2, SCGB2B2, SCMH1, SCN8A, SCN9A, SCNN1D, SCPEP1, SDCBP2, SDR42E1, SDSL, SEC14L5, SEC31B, SECISBP2L, SECTM1, SEL1L3, SEMA6C,
SEPTIN6, SERINC1, SERINC3, SERPINB6, SERPINE1, SESN2, SETD4, SETD5, SEZ6L2, SFTPA2, SFXN3, SGCE, SGPL1, SGPP2, SGSM2, SGTB, SH3GLB2, SHFL, SHISA4, SHMT2, SIAH2, SIDT2, SIM2, SIRT2, SIRT5,
SKIL, SLC16A8, SLC1A4, SLC1A5, SLC22A15, SLC23A3, SLC24A1, SLC25A23, SLC25A27, SLC25A34, SLC25A37, SLC25A42, SLC25A51, SLC26A11, SLC27A1, SLC2A11, SLC34A2, SLC34A3, SLC35D2, SLC35E2B, SLC35F6, SLC38A2, SLC38A7, SLC39A11, SLC3A2,
SLC41A2, SLC43A1, SLC44A5, SLC46A3, SLC48A1, SLC66A3, SLC67A1, SLC6A9, SLC7A1, SLC7A11, SLC7A5, SLC7A7, SLC8B1, SLC9A1, SLC9D1, SLFN5, SLIT3, SLPI, SLX4IP, SMAD3, SMAD7, SMARCD3, SMIM14, SMIM29, SMIM7,
SMOX, SNAI2, SNRPN, SNX15, SNX19, SNX24, SNX29, SNX33, SOAT2, SORBS2, SORCS2, SORL1, SP100, SPACA7, SPACA9, SPATA17, SPATA20, SPATA7, SPATS2, SPECC1L, SPEG, SPG11, SPIN3, SPIRE1, SPIRE2,
SPMIP4, SPOCD1, SPON2, SPSB1, SPTAN1, SQOR, SQSTM1, SRXN1, SSC5D, ST6GALNAC2, STAT2, STBD1, STC2, STIM1, STK16, STK35, STK38, STK4, STON1, STOX2, STPG1, STRA6, SULF1, SULT1E1, SUMF1,
SUMF2, SUPT7L, SYBU, SYCP2, SYNE1, SYNPO, SYT1, SYT12, SYT17, SYT7, SYTL1, TACC2, TAF1, TAOK3, TAPBPL, TARS1, TBC1D14, TBC1D16, TBC1D5, TBC1D9, TBCEL, TBCK, TBL1X, TCEANC2, TCF12,
TCP11L2, TCTA, TCTN1, TDRD7, TEAD2, TEAD3, TEF, TEKTIP1, TGIF1, THAP6, THAP8, THBS3, THEM5, THEMIS2, THNSL2, TIAM2, TIMP2, TIMP4, TLCD2, TLE2, TLR3, TLR5, TM6SF1, TM9SF1, TMC4,
TMC6, TMCC1, TMCO4, TMCO5A, TMEM101, TMEM121B, TMEM127, TMEM129, TMEM139, TMEM167B, TMEM175, TMEM18, TMEM218, TMEM219, TMEM254, TMEM260, TMEM268, TMEM35B, TMEM38A, TMEM40, TMEM42, TMEM43, TMEM44, TMEM52B, TMEM59,
TMEM79, TMEM8B, TMEM9, TMEM91, TMOD2, TMPRSS2, TMPRSS3, TMUB2, TNFRSF13C, TNFRSF14, TNFRSF9, TNFSF12, TNFSF13, TNFSF4, TNK1, TNKS, TNNT1, TNRC6C, TNS2, TOGARAM1, TOM1, TOM1L1, TOP6BL, TP53INP1, TP53INP2,
TPD52L1, TPM1, TPRA1, TPRG1L, TPT1, TRAF1, TRAK1, TRAM2, TRANK1, TRAPPC2, TRIB3, TRIM16, TRIM17, TRIM22, TRIM29, TRIM37, TRIM4, TRIM41, TRIM56, TRIM6-TRIM34, TRIM66, TRIM69, TRMT9B, TRPM4, TRPV1,
TRPV3, TSC1, TSC22D3, TSHZ2, TSPAN10, TSPAN11, TSPAN17, TSPOAP1, TSTD2, TTBK2, TTC17, TTC22, TTC23, TTC34, TTC39B, TTLL1, TTLL11, TTLL3, TTPAL, TUBA1A, TUBB2B, TUFT1, TUG1, TULP4, TXNIP,
TXNRD1, TYRP1, UBE2H, UBE2L6, UBE2R2, UBE3B, UBL3, UBL4B, UBXN10, UBXN2B, UGT1A1, ULBP1, ULK1, UPK3B, UPK3BL1, UPP1, UROC1, USP25, USP35, USP40, UTRN, VAMP1, VAMP2, VANGL2, VASH1,
VASN, VAT1, VAV2, VEGFA, VGLL4, VIPAS39, VLDLR, VMAC, VPS13C, VPS13D, VPS39, VPS8, VPS9D1, VRK2, VRK3, VSIG10, VSIG2, VSIR, VWA2, WARS1, WASF2, WASHC3, WBP1, WBP1L, WDFY3,
WDR11, WDR19, WDR31, WDR41, WDR97, WDTC1, WFIKKN1, WIPF1, WIPI1, WNT3, WNT4, WNT9A, WWC3, XAF1, XBP1, XPOT, YARS1, YIPF1, YIPF3, YJEFN3, YPEL1, YPEL2, YPEL3, YPEL5, ZBED3,
ZBED6, ZBTB38, ZBTB4, ZC3H6, ZCCHC8, ZDHHC9, ZER1, ZFAND1, ZFAND2A, ZFAND3, ZFHX2, ZFP14, ZFP41, ZFP62, ZFP64, ZFP69B, ZFP90, ZFYVE1, ZFYVE26, ZFYVE9, ZIM3, ZKSCAN1, ZKSCAN2, ZMYM2, ZNF114,
ZNF133, ZNF181, ZNF224, ZNF226, ZNF227, ZNF251, ZNF268, ZNF274, ZNF304, ZNF329, ZNF337, ZNF33B, ZNF345, ZNF362, ZNF37A, ZNF404, ZNF419, ZNF425, ZNF44, ZNF441, ZNF469, ZNF490, ZNF497, ZNF512, ZNF514,
ZNF516, ZNF517, ZNF528, ZNF532, ZNF564, ZNF572, ZNF580, ZNF585A, ZNF585B, ZNF592, ZNF605, ZNF606, ZNF621, ZNF623, ZNF625, ZNF629, ZNF641, ZNF664, ZNF677, ZNF713, ZNF740, ZNF766, ZNF772, ZNF773, ZNF780B,
ZNF827, ZNF83, ZNF862, ZNF875, ZNFX1, ZSCAN20, ZSCAN29, ZSCAN30, ZXDC

Down-regulated or lower (544):
RRP9, NOC2L, DTYMK, EIF3B, TCERG1, SLFN11, KIF20A, NUTF2, TACC3, ETV4, POLA2, CLN6, ACTN1, MT2A, SLC25A25, WDR12, URB2, ADGRA3, NUP62, AMPD2, NELFCD, YWHAE, PCSK5, TYMS, HEPHL1,
SMIM10L1, CENPV, TNPO2, RFX2, RBM12, MIS18A, IL7R, SLCO4A1, PCNA, TRMT112, RRM2, PRPS1L1, EIF4A1, UMPS, KNL1, ACACA, CDC6, SACK1D, GJB5, LIF, MYBBP1A, PTPRN2, SLIRP, EIF2B3, CSF2,
SEMA6B, SFXN1, AHSA1, HIVEP3, SLC43A3, GLUL, TARS2, TICRR, CCNB1, GUCY1B1, CCT2, NDUFA12, TUBB4B, LRIG3, TNIP1, DEPDC1B, RAC2, HRNR, CCDC18, CSF3, PHLDA1, SULF2, MDH1, PFKM, SAP30,
WDR3, SCARB1, KIAA1549L, TMSB4X, MTFR2, PDIA4, MYEOV, ENO1, ZNF707, PRIM2, MRTO4, MUSK, ASF1B, GEMIN4, S100A9, NTRK2, TNS4, SFRP1, SNRPG, THY1, RRP1B, XPO5, MPV17L2, PKP2, DDX39A,
SREBF2, MCM10, CTNNB1, TOX4, CDC25A, DUSP4, VDAC3, ATP5MC3, MACROH2A1, HSP90AA1, FOXM1, WNT7A, DDX56, EXOSC2, TMA7, PRKCA, TNFRSF10B, NOP16, TIFA, IGFBPL1, RBMXL1, NRROS, PLK3, SRPRA, HSPE1,
HADH, MOK, KIF23, CEP85, TUBA4A, DHX9, TOMM6, DHFR, CKS2, TRIB2, AIFM1, SNX5, NOP56, DPYSL3, GOT2, SLC6A6, LAMA1, INSIG1, BMP4, OAS3, ERVMER34-1, SNRPA, TSR1, RANBP1, TGFBR2,
PTN, AIMP2, ATP5PB, HHLA1, EMP1, DROSHA, SCGB3A2, EPHA2, FADS2, BRI3BP, UTP11, FDFT1, FASN, TAF5, CORO1C, CCNE2, GPR153, MAT2A, WSB2, RNPS1, CDK5RAP2, AK4, RRS1, SLC12A2, UBE2C,
TRIP13, TOMM34, DUSP5, ANLN, NIBAN2, GALNT14, CACYBP, MGAT5, SCD, RPIA, CMTM3, KDM1A, PTHLH, PGAM4, AQP3, PNKD, PRDX2, VDAC1, ATP5F1E, PNPO, MRPL17, SPDL1, EXOSC5, CDCA8, LDLR,
UBE2T, S100A13, SPC24, CCT8, ABCF2, HDGF, HJURP, DCAF13, PADI2, ADAMTS1, UBAP2L, ELOVL6, PPIB, ALYREF, MRPL16, SLURP2, PIMREG, SLC29A1, PSME3, PRPF4, YBX3, PSMA2, CENPM, NFE2L3, GGA2,
CDCP1, PRDX4, SNRPA1, UPK1B, FOSL1, HMGA1, DCBLD2, AURKA, TTLL4, GART, AKAP1, PFDN1, LRRK1, WDR4, SMTN, UTP3, BAHD1, PDE9A, NUDT5, BUB1B, GLRX3, PLEK2, LMBR1, CDC45, SOX9,
KIF22, FDPS, POLR3K, P3H2, ATP5MC1, IRS1, RAN, TMEM106C, SSBP1, NT5DC2, CENPF, HAUS1, TIMM8B, PPIL1, LPIN1, SPART, KARS1, ANAPC7, SYNJ2, KCNJ15, PSMC4, UTP25, PSPC1, PPY, FRMD4A,
CDCA2, VGLL1, NCAPD3, PHF23, LYAR, SF3B3, SPRED2, MTFP1, FAM162A, ENC1, RPF2, PRPF38B, DNAJB11, RBM14-RBM4, CPA4, CTPS1, ORC6, XRCC5, MAP3K9, IQGAP2, CORIN, FANCD2, SLC19A1, HOOK2, EEFSEC,
XTBD1, WDR43, PEG10, PROM2, LDHB, CCNF, SQLE, NCAPH, CSRP2, CD276, ARHGDIB, ALDH18A1, GNL3, DIAPH1, COQ8A, PTTG1, MVD, VCL, TOMM5, NPAS2, DDX24, COX7A2, ARL4C, CXCL1, RCC1,
EIF5AL1, RTEL1, ILF3, AP1S1, CS, AEN, EED, SH3TC2, PCCB, ANAPC15, SLC38A1, LAPTM5, DOCK9, IL1B, JCAD, LIPG, NOL6, PAXIP1, RBM6, MED31, ATOX1, EIF2B2, FKBP1A, IDI1, EPHA1,
HSPD1, TCOF1, DHCR24, PADI3, DNMBP, PPIA, PRRC2C, PSMD6, HIVEP2, SEC23B, MYC, KCNK2, QRICH1, PSMD7, PARP2, WDR77, ADSL, HSD17B7, IWS1, CAP1, NME1, CCND1, CD44, MMP10, NKRF,
ADORA2B, PLAT, ZNF318, RAB8A, BID, CDCA5, HMGA2, VPS72, MKI67, TFDP1, STIP1, TCP1, SAMD1, IRAK2, TUBG1, PIK3R3, SEMA6A, SRMS, IER5, IGFBP4, NCAPG, DARS2, CLSPN, ARHGEF16, CRABP2,
EXO1, PTX3, GNAS, KLHL13, PEX3, BARX2, PHC2, FEN1, CYP51A1, IMMT, CCT6A, MMP1, AURKB, YBX1, SOAT2, PIH1D1, HMCN1, DHCR7, MACF1, NDUFS5, SGK1, TMEM200A, RAB7A, FKBP4, NAT10,
TBC1D4, GNPDA1, PYDC1, TAF4B, RARS1, GGCT, MMP13, HAS3, LDHA, EHD4, PA2G4, PRMT1, SDHB, PTMA, FANCI, ERG28, MYBL2, HASPIN, SAP130, PNN, HAT1, RBM28, PLK1, CORO1A, HSP90B1,
KIF18B, RASA3, CDC123, GET3, TXNRD2, NT5E, PPP5C, SRSF2, DNAAF5, SLC25A15, INCENP, RDH11, TTF1, HSPA4, NOP2, SNRNP25, HSPH1, TM4SF1, WDR62, TUBA1B, METTL1, APOBEC3B, HMGB2, RNASE3, SCNN1A,
SF3A1, EPB41L4B, GTSE1, BZW2, SRP14, C1QBP, CCT7, APOBEC3C, TGM2, TXLNA, XRCC6, MYO10, NR2F1, DAZAP1, NDUFV2, PTRH2, AATF, NCAPD2, PTGES, UCK2, NUP188, ATIC, CFAP20, MCM7, FAT3,
KIF2C, DHX15, EWSR1, GMNN, EVA1A, ITGB5, ANXA10, GTF3C5, XDH, APEX2, GINS4, PMM2, PKM, CA2, HMGCR, MTCH1, CCT4, MTHFD1, GNL2, APOBEC3G, FBN2, CALR, SPAG5, PGAM5, PAICS,
SCARA3, MCM8, PHLDA2, PSME4, SLC20A1, FGFBP1, ADAMTS9, ATP1B3, FST, HMGCS1, SAMM50, NCAPG2, GSDMC, FARSB, UCP2, CHST2, MFSD2A, HSPA8, SZRD1
